Set: MAF1
Species: Homo sapiens
Database: Harmonizome dataset CM4AI KOLF21J CRISPRi Gene Perturbation Atlas
Description: MAF1 homolog (S. cerevisiae). This gene encodes a protein that is similar to Maf1, a Saccharomyces cerevisiae protein highly conserved in eukaryotic cells. Yeast Maf1 is a negative effector of RNA polymerase III (Pol III). It responds to changes in the cellular environment and represses pol III transcription. Biochemical studies identified the initiation factor TFIIIB as a target for Maf1-dependent repression. [provided by RefSeq, Jul 2008] (NCBI Entrez Gene Database, 84232)
Set type: gene perturbation
Association: gene-gene perturbation associations by differential expression of gene A following perturbation of gene B
Measurement: gene expression by RNA-seq

Increased expression (251):
SLC22A6, ITIH6, ARHGAP20, CPLX4, XPNPEP2, XCL1, CSDC2, CELA1, KLHL1, CLEC3A, ABCA4, SERPIND1, RHCG, SULT2A1, SOAT2, CFAP97D2, CD226, LHX6, KCNJ1, NFILZ, DEFB131B, OSR2, PAX9, PEAR1, SPINT3,
APLN, CIITA, SIGLEC9, SKOR2, FOLR3, SLC15A5, PCDHA2, PAX4, SLC39A3, RFPL2, BIRC7, PSCA, CACNG3, PMCH, BTBD16, SMCO3, MEIG1, PITX2, IRX5, THEMIS, OIT3, CRYAA, TRPV5, ARPP21, OR7A17,
GRM7, GNG13, SPINK14, ATOH1, MYO1A, NEUROD4, LOC107986837, ROPN1L, PDC, OR1C1, LY6H, TBX10, ABCA8, C4orf50, HNF1A, LTK, FYB1, MYOCOS, DIPK2B, CATSPERH, PRR20G, ANKRD42-DT, NHERF4, SMIM43, PEAK3,
DIPK1C, CFAP141, SPACDR, DLK2, GDF9, COX4I2, SLC5A1, VTN, CELF3, PLIN1, TMEM176A, FGL1, EPPIN, HES7, SIX2, RGS9BP, ISM2, OR2D2, VCX3B, CREB3L3, SLAMF8, FBXW11, S1PR4, CACNA1S, ANXA10,
OR2A2, MYBPC3, MROH2A, HK3, FOXF2, C2orf66, SCML4, CTAGE4, HOPX, SERPINB5, RETNLB, AQP6, ZBP1, C2CD4A, ESPNL, GLYATL3, FNDC8, MEIS1, FRS3, B4GALT5, ZMYND15, FAM177B, CYP4F22, OR13G1, SIRPG,
FBXO40, CATIP, LY96, PPP1R14D, SEC14L3, CCDC27, ITGB3, TG, TPPP2, MAB21L1, PSKH2, NT5DC4, CBX8, SLC36A3, PRH2, MOBP, ZMYND12, KCNA2, SFTA2, CFI, DEFB134, VCAM1, HPGDS, APOL1, RIIAD1,
GJC2, STH, CD8A, ADAM29, SLC17A3, TMPRSS12, RNF148, CXorf58, FOXP3, CEACAM20, ADAM18, PPP1R27, LIMS3, EPO, SCN3A, FIGLA, GALNT15, C10orf105, OXER1, NLRP5, LRCH3, ODF2, SP140L, LTC4S, GGACT,
CENPH, GSDME, PHF14, CNTNAP2, ZNF287, PRSS48, FCHSD1, RAET1E, SLC35E1, RHEB, SNX29, UPP2, FOXH1, PLEKHG5, TTC39A, CRAMP1, ADGRL2, LIX1, SPHK1, POLR3K, CX3CL1, CLTCL1, TEDC1, NUDCD1, WNT4,
LY6G5C, ART3, RUNX2, TAF2, SMIM10, FRMD4B, ATP6V1A, MTMR6, JRKL, CD34, ZSCAN32, MOCS2, MED12L, ANKRD30BL, RPS6KA1, GALR1, POLR2J3, TNNI3K, IGF2BP1, EP300, MAPK13, FLII, NUP62, CREB1, ALG1L2,
PPP1R16B, ASIP, PPP4R4, NXF1, RAD9B, ALDH6A1, ASNSD1, SEC23IP, TAF3, ESYT2, SHISAL2A, DCUN1D3, TIAM1, IRX2, SIPA1L2, ARMC2, CRTC2, MEF2B, HSF5, AKT3, ITPK1, ABL2, TMEM50B, ANTXR1, PMEL,
WIPF3

Decreased expression (125):
- STAC3 (SH3 and cysteine rich domain 3)
- SPINK2 (serine peptidase inhibitor Kazal type 2)
- PSMG1 (proteasome assembly chaperone 1)
- TUBA4B (tubulin alpha 4b)
- APBA3 (amyloid beta precursor protein binding family A member 3)
- VWC2 (von Willebrand factor C domain containing 2)
- UST (uronyl 2-sulfotransferase)
- RASA4B (RAS p21 protein activator 4B)
- EXOSC9 (exosome component 9)
- SOX21 (SRY-box transcription factor 21)
- EDRF1 (erythroid differentiation regulatory factor 1)
- BROX (BRO1 domain and CAAX motif containing)
- MAP1B (microtubule associated protein 1B)
- UNC93A (unc-93 homolog A)
- CRYGN (crystallin gamma N)
- BMP8B (bone morphogenetic protein 8b)
- SLC7A9 (solute carrier family 7 member 9)
- SCGN (secretagogin, EF-hand calcium binding protein)
- IL22RA1 (interleukin 22 receptor subunit alpha 1)
- NXPH3 (neurexophilin 3)
- LPAR5 (lysophosphatidic acid receptor 5)
- GLUD2 (glutamate dehydrogenase 2)
- C11orf87 (chromosome 11 open reading frame 87)
- HRG (histidine rich glycoprotein)
- DPPA3 (developmental pluripotency associated 3)
- ACADL (acyl-CoA dehydrogenase long chain)
- MSC (musculin)
- PADI3 (peptidyl arginine deiminase 3)
- LRRD1 (leucine rich repeats and death domain containing 1)
- NT5C1B (5'-nucleotidase, cytosolic IB)
- C22orf31 (chromosome 22 open reading frame 31)
- C2orf72 (chromosome 2 open reading frame 72)
- PDF (peptide deformylase, mitochondrial)
- SLC22A24 (solute carrier family 22 member 24)
- ADAP1 (ArfGAP with dual PH domains 1)
- C1QL3 (complement C1q like 3)
- PCDHB12 (protocadherin beta 12)
- SUOX (sulfite oxidase)
- SPDYE6 (speedy/RINGO cell cycle regulator family member E6)
- ZNF436 (zinc finger protein 436)
- FAM163A (family with sequence similarity 163 member A)
- PARP11 (poly(ADP-ribose) polymerase family member 11)
- KLHL31 (kelch like family member 31)
- CHRNB2 (cholinergic receptor nicotinic beta 2 subunit)
- ZNF432 (zinc finger protein 432)
- NPPC (natriuretic peptide C)
- LRCH4 (leucine rich repeats and calponin homology domain containing 4)
- NAA10 (N-alpha-acetyltransferase 10, NatA catalytic subunit)
- ARL14EP (ARF like GTPase 14 effector protein)
- G0S2 (G0/G1 switch 2)
- ADAMTS14 (ADAM metallopeptidase with thrombospondin type 1 motif 14)
- OR52A1 (olfactory receptor family 52 subfamily A member 1)
- GPN3 (GPN-loop GTPase 3)
- KHK (ketohexokinase)
- SLC2A9 (solute carrier family 2 member 9)
- IL11 (interleukin 11)
- PNCK (pregnancy up-regulated nonubiquitous CaM kinase)
- OR2A7 (olfactory receptor family 2 subfamily A member 7)
- PPM1M (protein phosphatase, Mg2+/Mn2+ dependent 1M)
- HNRNPAB (heterogeneous nuclear ribonucleoprotein A/B)
- SMARCE1 (SWI/SNF related BAF chromatin remodeling complex subunit E1)
- NDUFB7 (NADH:ubiquinone oxidoreductase subunit B7)
- RNF122 (ring finger protein 122)
- DNAJC7 (DnaJ heat shock protein family (Hsp40) member C7)
- GLA (galactosidase alpha)
- USP43 (ubiquitin specific peptidase 43)
- PRICKLE3 (prickle planar cell polarity protein 3)
- KCND2 (potassium voltage-gated channel subfamily D member 2)
- EHD4 (EH domain containing 4)
- ZFYVE21 (zinc finger FYVE-type containing 21)
- ZNF22 (zinc finger protein 22)
- NTMT2 (N-terminal Xaa-Pro-Lys N-methyltransferase 2)
- GDPD5 (glycerophosphodiester phosphodiesterase domain containing 5)
- TRIOBP (TRIO and F-actin binding protein)
- FBLL1 (fibrillarin like rRNA 2'-O-methyltransferase 1)
- EBNA1BP2 (EBNA1 binding protein 2)
- SLC16A7 (solute carrier family 16 member 7)
- TARBP1 (tRNA guanosine 2 -O-methyltransferase TARBP1)
- SLC25A46 (solute carrier family 25 member 46)
- RORA (RAR related orphan receptor A)
- OSBPL7 (oxysterol binding protein like 7)
- GIPR (gastric inhibitory polypeptide receptor)
- DRAM1 (DNA damage regulated autophagy modulator 1)
- CACNG2 (calcium voltage-gated channel auxiliary subunit gamma 2)
- CD48 (CD48 molecule)
- TAFA3 (TAFA chemokine like family member 3)
- ZBBX (zinc finger B-box domain containing)
- PRCD (photoreceptor disc component)
- GTF2H2 (general transcription factor IIH subunit 2)
- GABBR2 (gamma-aminobutyric acid type B receptor subunit 2)
- RTP1 (receptor transporter protein 1)
- AP2M1 (adaptor related protein complex 2 subunit mu 1)
- RRP8 (ribosomal RNA processing 8)
- SIK1 (salt inducible kinase 1)
- SAR1A (secretion associated Ras related GTPase 1A)
- NOD1 (nucleotide binding oligomerization domain containing 1)
- PKD1 (polycystin 1, transient receptor potential channel interacting)
- FUNDC2 (FUN14 domain containing 2)
- DTD2 (D-aminoacyl-tRNA deacylase 2)
- FRAT1 (FRAT regulator of Wnt signaling pathway 1)
- SLC25A22 (solute carrier family 25 member 22)
- OSCAR (osteoclast associated Ig-like receptor)
- DDX39B (DExD-box helicase 39B)
- SUCLG1 (succinate-CoA ligase GDP/ADP-forming subunit alpha)
- COX6C (cytochrome c oxidase subunit 6C)
- ASXL1 (ASXL transcriptional regulator 1)
- NUDT16 (nudix hydrolase 16)
- IFNLR1 (interferon lambda receptor 1)
- ACOX1 (acyl-CoA oxidase 1)
- ANO5 (anoctamin 5)
- TPRG1 (tumor protein p63 regulated 1)
- RBSN (rabenosyn, RAB effector)
- ATG101 (autophagy related 101)
- PIP4P2 (phosphatidylinositol-4,5-bisphosphate 4-phosphatase 2)
- HS6ST3 (heparan sulfate 6-O-sulfotransferase 3)
- KIF22 (kinesin family member 22)
- TNC (tenascin C)
- LMAN1 (lectin, mannose binding 1)
- SMARCAL1 (SNF2 related chromatin remodeling annealing helicase 1)
- PKIG (cAMP-dependent protein kinase inhibitor gamma)
- CCDC60 (coiled-coil domain containing 60)
- XKR7 (XK related 7)
- SFT2D1 (SFT2 domain containing 1)
- MICALL2 (MICAL like 2)
- CASP2 (caspase 2)
